Set: Cilengitide
Species: Homo sapiens
Database: Harmonizome dataset DeepCoverMOA Drug Mechanisms of Action
Link: https://pubchem.ncbi.nlm.nih.gov/compound/176873
Set type: drug perturbation
Association: gene-small molecule associations by differential expression of gene following small molecule perturbation
Measurement: protein expression by mass spectrometry

High expression (100):
AZGP1, HAL, PCBD1, GDF15, TFPI, PIP, PRG4, HBA1, NPNT, SH3TC2, QSOX1, RNASE4, VTN, MAGEA2, CCDC158, TMUB1, SEMA3A, F2, MDK, PRSS12, H2AC18, TIMP3, IGFBP5, PLEK, MERTK,
IGFBP3, FAM241B, SRPX, LTBP1, CPN1, AP5S1, LTBP4, F5, HS3ST1, CCN2, THBS1, KITLG, HIVEP1, NMU, DNAH1, PALM3, MIS12, CEMIP, ADIRF, THSD4, DAPK2, TLL2, CDKN1B, SGCE, CENPP,
PRSS23, NPW, DTD1, APOE, SEMA3C, SULF2, C18orf32, AMOT, BMP1, FGFBP1, ZNF503, PSME1, ELOVL6, CRLF1, GRK5, F8, CLDN3, CAB39L, ARHGEF40, TMOD1, FHL1, COL14A1, FHIT, TGFB1I1, DEPTOR,
MISP3, DERPC, GLRX, CXXC5, ANKRD22, PSMC1, HNRNPU, FKBPL, PCBD2, PDCD4, DKK1, MYOM3, TMEM222, PCSK5, HMGCR, BLOC1S3, EXT1, CTHRC1, TCP11L1, ANKRD10, RNF185, PLAU, TACSTD2, RASSF2, H2AC21

Low expression (98):
KLHL23 KCTD20 ACTBL2 ANKRD46 PRKD3 ITGA1 SLC2A3 SLC30A3 RTL8C SMPD1 B2M CTDSPL TNFRSF21 ZC4H2 PHLDA3 HDIP1 NDUFA3 B3GALNT1 IRX4 RFNG ZSCAN26 ASAP3 ZNF268 RAB28 PLEKHG5
C2orf42 FGFR1 SEPTIN5 JAK3 BAIAP2 CLNS1A F3 CPA4 CYCS ZFYVE21 ARL6IP1 MKRN4P NKAP ELK1 LCP1 TOMM22 MEST PHF1 JPT1 NDUFB11 STC2 PHF13 PTTG1IP RPE CLCN2
PCGF1 PLEKHM1 ACY1 TTLL4 ZXDC TBC1D22B PTMA ZCRB1 TNNC2 PWWP2B KLF4 PHLPP2 ATXN7L3B TOX2 MAP4K4 LRFN4 RMI2 VWA3B MEGF6 LRRC8B ENTREP3 FHIP2B PRR3 FBXO46 EPHA2
SDHC NOLC1 ZBTB48 CLTA RHOA SAT2 ARL4A AK6 SNAP91 SLC1A3 CENPL FBXO17 ACTL8 MRPS18C MITD1 RPA3 FZD3 GGACT ENTR1 SUMO2 DXO RCN2 NDUFB8
